# LJP005 HA1E 24H-YM-201636-3.33

Organism: Homo sapiens
Source: Enrichr library LINCS L1000 Chem Pert
Set type: genes differentially expressed after treatment with a drug or compound
Resource: https://clue.io/

Up-regulated or higher (52):
ACKR3, AHNAK2, AMDHD2, ARL4C, BDH2, BST2, C14orf132, CAMK2N1, CASP1, CD36, CHI3L1, CLU, CTSD, DDX60, DKK3, ENPP2, GATA3, GNPDA1, GPNMB, GPR137B, GRN, HERC6, HMGCS1, HMOX1, HSD17B2,
IFI27, IFI44L, IFI6, IFIT1, IFIT3, IFITM1, IRF9, ISG15, KIT, LY6E, MAPK6, MDFIC, MXRA5, NPC2, NR1H2, OAS1, OAS2, PLSCR1, RSAD2, SELENOP, SERPING1, SLC38A1, STAT1, TNNT1, TRIM22,
UBE2L6, VDAC1

Down-regulated or lower (26):
- ODC1 (ornithine decarboxylase 1)
- TBC1D4 (TBC1 domain family member 4)
- FGF13 (fibroblast growth factor 13)
- MOK (MOK protein kinase)
- PLAT (plasminogen activator, tissue type)
- CD24 (CD24 molecule)
- GNA15 (G protein subunit alpha 15)
- PEG10 (paternally expressed 10)
- CDC42EP3 (CDC42 effector protein 3)
- NIBAN1 (niban apoptosis regulator 1)
- G0S2 (G0/G1 switch 2)
- NPTX2 (neuronal pentraxin 2)
- BIRC3 (baculoviral IAP repeat containing 3)
- TNFAIP3 (TNF alpha induced protein 3)
- CCL2 (C-C motif chemokine ligand 2)
- TUBB2A (tubulin beta 2A class IIa)
- GNAS (GNAS complex locus)
- CXCL1 (C-X-C motif chemokine ligand 1)
- ACP3 (acid phosphatase 3)
- DLK1 (delta like non-canonical Notch ligand 1)
- CXCL8 (C-X-C motif chemokine ligand 8)
- CSGALNACT1 (chondroitin sulfate N-acetylgalactosaminyltransferase 1)
- BNIP3 (BCL2 interacting protein 3)
- CCL20 (C-C motif chemokine ligand 20)
- LEF1 (lymphoid enhancer binding factor 1)
- C7 (complement C7)
